Set: BD-17-LT43_0.01uM
Species: Homo sapiens
Database: Harmonizome dataset NIBR DRUG-seq U2OS MoA Box Gene Expression Profiles
Description: Dose=0.01uM, 3-((6-((5-Chloropyridin-2-yl)amino)pyrimidin-4-yl)amino)-4-(ethylsulfonyl)-N-methylbenzenesulfonamide, Tnni3 kinase inhibitor targeting TNNI3K (Novartis, 68304261)
Link: https://pubchem.ncbi.nlm.nih.gov/compound/68304261
Set type: drug perturbation
Association: gene-drug perturbation associations by differential expression of gene following drug perturbation
Measurement: gene expression by RNA-seq

Increased expression (5):
TMEM258, UBC, UXT, RPS3, RPS16

Decreased expression (1):
NFKBIA
